Gene set: LJP005 SKBR3 3H-buparlisib-3.33
Species: Homo sapiens
Database: Enrichr library LINCS L1000 Chem Pert
Set type: genes differentially expressed after treatment with a drug or compound
Resource: https://clue.io/

Up-regulated or higher (43):
- ACSL1 (acyl-CoA synthetase long chain family member 1)
- ADGRG1 (adhesion G protein-coupled receptor G1)
- AFF1 (ALF transcription elongation factor 1)
- APOD (apolipoprotein D)
- ARID5B (AT-rich interaction domain 5B)
- ATF3 (activating transcription factor 3)
- CCNG2 (cyclin G2)
- CD40 (CD40 molecule)
- CDKN1B (cyclin dependent kinase inhibitor 1B)
- CDKN1C (cyclin dependent kinase inhibitor 1C)
- CSGALNACT1 (chondroitin sulfate N-acetylgalactosaminyltransferase 1)
- ERBB3 (erb-b2 receptor tyrosine kinase 3)
- FGFR2 (fibroblast growth factor receptor 2)
- GNPTAB (N-acetylglucosamine-1-phosphate transferase subunits alpha and beta)
- GPM6B (glycoprotein M6B)
- GRB7 (growth factor receptor bound protein 7)
- GUSBP3 (GUSB pseudogene 3)
- HBP1 (HMG-box transcription factor 1)
- HLA-DQA1 (major histocompatibility complex, class II, DQ alpha 1)
- HNRNPA1 (heterogeneous nuclear ribonucleoprotein A1)
- KAT6B (lysine acetyltransferase 6B)
- LOC100272216
- LRIG1 (leucine rich repeats and immunoglobulin like domains 1)
- MSRA (methionine sulfoxide reductase A)
- NCAN (neurocan)
- NEDD9 (neural precursor cell expressed, developmentally down-regulated 9)
- NOTCH2NLA (notch 2 N-terminal like A)
- PDCD4 (programmed cell death 4)
- PTGDS (prostaglandin D2 synthase)
- PTGER3 (prostaglandin E receptor 3)
- RHOB (ras homolog family member B)
- RPL38 (ribosomal protein L38)
- SFRP1 (secreted frizzled related protein 1)
- SOX4 (SRY-box transcription factor 4)
- SPARCL1 (SPARC like 1)
- SYT1 (synaptotagmin 1)
- TNFSF10 (TNF superfamily member 10)
- TOP2A (DNA topoisomerase II alpha)
- TSC22D1 (TSC22 domain family member 1)
- TSPAN31 (tetraspanin 31)
- TSPAN5 (tetraspanin 5)
- TXNIP (thioredoxin interacting protein)
- VTCN1 (V-set domain containing T cell activation inhibitor 1)

Down-regulated or lower (24):
- AKAP12 (A-kinase anchoring protein 12)
- ARHGEF2 (Rho/Rac guanine nucleotide exchange factor 2)
- CDC25A (cell division cycle 25A)
- CEACAM5 (CEA cell adhesion molecule 5)
- CEACAM6 (CEA cell adhesion molecule 6)
- COL5A1 (collagen type V alpha 1 chain)
- DKK1 (dickkopf Wnt signaling pathway inhibitor 1)
- HAS2 (hyaluronan synthase 2)
- IFRD2 (interferon related developmental regulator 2)
- IGFBP6 (insulin like growth factor binding protein 6)
- IGHM (immunoglobulin heavy constant mu)
- JADE2 (jade family PHD finger 2)
- LAMP3 (lysosome associated membrane protein 3)
- MCUR1 (mitochondrial calcium uniporter regulator 1)
- NKX3-1 (NK3 homeobox 1)
- NXT1 (nuclear transport factor 2 like export factor 1)
- PER3 (period circadian regulator 3)
- POSTN (periostin)
- SET (SET nuclear proto-oncogene)
- SFN (stratifin)
- SLC6A14 (solute carrier family 6 member 14)
- SNAI2 (snail family transcriptional repressor 2)
- THBS2 (thrombospondin 2)
- TRAPPC3 (trafficking protein particle complex subunit 3)
